CPC006 AGS 6H-as605240-10.0
Homo sapiens, Enrichr library LINCS L1000 Chem Pert

Set type: genes differentially expressed after treatment with a drug or compound
Resource: https://clue.io/

Up-regulated or higher (53):
ABR ACO2 ACP1 ADGRG1 ADH5 ALDH6A1 AP3S2 APOE ATP5MG BIN3-IT1 C5 CBLL1 CCL22 CCNA2 CD4 CD55 CIB2 CLEC4A COCH CUL5 CYP2J2 DCK DHRS12 DLAT DMWD
DPM3 DST DUSP4 ELK1 EPS15 ERG28 FUBP1 GPER1 GRK5 GRK6 HNRNPA3 IDH2 IL16 ILK JMJD7 NOP14-AS1 NR2F6 PPP1R17 PTK2B RARB SLC11A2 ST3GAL6 TALDO1 TANC2 TBC1D31
TBXA2R TCP11L1 ZNF821

Down-regulated or lower (96):
- GART (phosphoribosylglycinamide formyltransferase, phosphoribosylglycinamide synthetase, phosphoribosylaminoimidazole synthetase)
- CPOX (coproporphyrinogen oxidase)
- HOXA10 (homeobox A10)
- CA4 (carbonic anhydrase 4)
- EHMT1 (euchromatic histone lysine methyltransferase 1)
- MPZL1 (myelin protein zero like 1)
- FAM149B1 (family with sequence similarity 149 member B1)
- DPYSL3 (dihydropyrimidinase like 3)
- ARFGEF2 (ARF guanine nucleotide exchange factor 2)
- GNA11 (G protein subunit alpha 11)
- CENPS (centromere protein S)
- BAHCC1 (BAH domain and coiled-coil containing 1)
- CARMIL1 (capping protein regulator and myosin 1 linker 1)
- HLA-DMA (major histocompatibility complex, class II, DM alpha)
- PTPRC (protein tyrosine phosphatase receptor type C)
- ASPH (aspartate beta-hydroxylase)
- SMNDC1 (survival motor neuron domain containing 1)
- HES1 (hes family bHLH transcription factor 1)
- IL4R (interleukin 4 receptor)
- ATP2C1 (ATPase secretory pathway Ca2+ transporting 1)
- GAD1 (glutamate decarboxylase 1)
- ACSBG1 (acyl-CoA synthetase bubblegum family member 1)
- KAT6B (lysine acetyltransferase 6B)
- CDCA4 (cell division cycle associated 4)
- PCLAF (PCNA clamp associated factor)
- TBC1D16 (TBC1 domain family member 16)
- FAM153A (family with sequence similarity 153 member A)
- LDLRAP1 (low density lipoprotein receptor adaptor protein 1)
- GPR65 (G protein-coupled receptor 65)
- NALF1 (NALCN channel auxiliary factor 1)
- MSH6 (mutS homolog 6)
- BBIP1 (BBSome interacting protein 1)
- ADRB3 (adrenoceptor beta 3)
- LINC01565 (long independently transcribed non-coding RNA 1565)
- NALF2 (NALCN channel auxiliary factor 2)
- HLA-DRA (major histocompatibility complex, class II, DR alpha)
- USP7 (ubiquitin specific peptidase 7)
- NIPSNAP1 (nipsnap homolog 1)
- AKR1B1 (aldo-keto reductase family 1 member B)
- FER1L4 (fer-1 like family member 4 (pseudogene))
- BHLHE40 (basic helix-loop-helix family member e40)
- ATP5F1D (ATP synthase F1 subunit delta)
- ALX3 (ALX homeobox 3)
- TSPAN4 (tetraspanin 4)
- NIPSNAP2 (nipsnap homolog 2)
- FAM50A (family with sequence similarity 50 member A)
- CSH1 (chorionic somatomammotropin hormone 1)
- FOXO1 (forkhead box O1)
- EBLN2 (endogenous Bornavirus like nucleoprotein 2)
- GRM2 (glutamate metabotropic receptor 2)
- ASMT (acetylserotonin O-methyltransferase)
- ANK2 (ankyrin 2)
- CDC40 (cell division cycle 40)
- ABHD2 (abhydrolase domain containing 2, acylglycerol lipase)
- ASAP3 (ArfGAP with SH3 domain, ankyrin repeat and PH domain 3)
- ARID4A (AT-rich interaction domain 4A)
- CCL5 (C-C motif chemokine ligand 5)
- CAPN1 (calpain 1)
- CDV3 (CDV3 homolog)
- CTNNAL1 (catenin alpha like 1)
- JPT2 (Jupiter microtubule associated homolog 2)
- VIPAS39 (VPS33B interacting protein, apical-basolateral polarity regulator, spe-39 homolog)
- ASIC2 (acid sensing ion channel subunit 2)
- CPNE6 (copine 6)
- DTNB (dystrobrevin beta)
- MTCL1 (microtubule crosslinking factor 1)
- BTN2A2 (butyrophilin subfamily 2 member A2)
- ABCA5 (ATP binding cassette subfamily A member 5)
- CD44 (CD44 molecule (IN blood group))
- GGA2 (golgi associated, gamma adaptin ear containing, ARF binding protein 2)
- NUDT21 (nudix hydrolase 21)
- ITGB4 (integrin subunit beta 4)
- GFAP (glial fibrillary acidic protein)
- AMACR (alpha-methylacyl-CoA racemase)
- CSTF1 (cleavage stimulation factor subunit 1)
- ABCA6 (ATP binding cassette subfamily A member 6)
- ARHGAP25 (Rho GTPase activating protein 25)
- DIAPH2-AS1 (DIAPH2 antisense RNA 1)
- IPO7 (importin 7)
- DPP6 (dipeptidyl peptidase like 6)
- ARID1A (AT-rich interaction domain 1A)
- ADAM23 (ADAM metallopeptidase domain 23)
- EED (embryonic ectoderm development)
- SH3BP5 (SH3 domain binding protein 5)
- URI1 (URI1 prefoldin like chaperone)
- HDAC6 (histone deacetylase 6)
- AGFG1 (ArfGAP with FG repeats 1)
- LPGAT1 (lysophosphatidylglycerol acyltransferase 1)
- ATP2B1 (ATPase plasma membrane Ca2+ transporting 1)
- DDIT4 (DNA damage inducible transcript 4)
- PPIL2 (peptidylprolyl isomerase like 2)
- AQP1 (aquaporin 1 (Colton blood group))
- CASP6 (caspase 6)
- RAB11FIP2 (RAB11 family interacting protein 2)
- EIF4E2 (eukaryotic translation initiation factor 4E family member 2)
- GJB5 (gap junction protein beta 5)
